# methylergometrine-5303

Organism: Homo sapiens
Source: Harmonizome dataset CMAP Signatures of Differentially Expressed Genes for Small Molecules
Set type: small molecule perturbation
Association: gene-small molecule associations by differential expression of gene following small molecule perturbation
Measurement: gene expression by microarray

Increased expression (99):
EFNA3, KRT75, THBD, SLC17A5, CCKAR, MXD3, ZFP36L2, KLHL22, CLGN, RNPEPL1, ARHGAP33, LSS, MVD, SETD1B, PIP5K1A, SLC25A23, DTNA, EMSY, PRR5, ADAP1, DFFB, LONP2, BCL9, ZBTB6, MMP16,
ALDH3B1, EPHA2, RPS6KA4, BTG2, ESRRA, GABRB2, LSM4, NPFFR1, ZNF510, TICAM1, JAK3, PRKAR2A, HYAL3, DNAJB12, AP1S1, OSBPL2, SLC25A21, BBS9, KMT5A, DENND4A, CENPO, BCKDHA, KDM2A, RPAP1, CSTF2T,
BTN2A1, RBM19, ZNF552, RBPMS, TNFRSF11B, ELMO3, EIF5B, BMP1, NAV2, FCF1, OGFR, RNF121, PSPH, PTGIS, CGA, EZR, S100A4, MAP3K12, CEP290, BCORL1, PIGC, CCDC93, SIN3B, CLPS, ETAA1,
TIMELESS, GRM1, DMP1, ROCK2, ATP2B4, MAGOH2P, LOC257152, PITX2, ASPH, SSX2IP, PPP3R1, BCKDHB, RRP12, CDC14A, SLC23A2, MPP2, AP3S2, MYL12A, PLK4, LRP12, MICOS10P1, MFHAS1, TTC9, CYP2B7P

Decreased expression (100):
- ACVR2B (activin A receptor type 2B)
- ANKZF1 (ankyrin repeat and zinc finger peptidyl tRNA hydrolase 1)
- ARHGAP11A (Rho GTPase activating protein 11A)
- ARHGEF3 (Rho guanine nucleotide exchange factor 3)
- ARRB2 (arrestin beta 2)
- ATP13A2 (ATPase cation transporting 13A2)
- AXIN1 (axin 1)
- B3GNT2 (UDP-GlcNAc:betaGal beta-1,3-N-acetylglucosaminyltransferase 2)
- BIK (BCL2 interacting killer)
- BPGM (bisphosphoglycerate mutase)
- BRPF1 (bromodomain and PHD finger containing 1)
- CALCOCO1 (calcium binding and coiled-coil domain 1)
- CCDC92 (coiled-coil domain containing 92)
- CEBPA (CCAAT enhancer binding protein alpha)
- DNAJC11 (DnaJ heat shock protein family (Hsp40) member C11)
- EEF2KMT (eukaryotic elongation factor 2 lysine methyltransferase)
- EFL1 (elongation factor like GTPase 1)
- EIF5A2 (eukaryotic translation initiation factor 5A2)
- ENTPD5 (ectonucleoside triphosphate diphosphohydrolase 5)
- ERO1A (endoplasmic reticulum oxidoreductase 1 alpha)
- FHIP2B (FHF complex subunit HOOK interacting protein 2B)
- GABPA (GA binding protein transcription factor subunit alpha)
- GUCY1B2 (guanylate cyclase 1 soluble subunit beta 2 (pseudogene))
- HP1BP3 (heterochromatin protein 1 binding protein 3)
- IGF2BP2 (insulin like growth factor 2 mRNA binding protein 2)
- IGFLR1 (IGF like family receptor 1)
- IL17RB (interleukin 17 receptor B)
- IP6K2 (inositol hexakisphosphate kinase 2)
- IRF9 (interferon regulatory factor 9)
- ITGA2 (integrin subunit alpha 2)
- KIAA0232 (KIAA0232)
- KIAA0513 (KIAA0513)
- KLHL12 (kelch like family member 12)
- KLHL36 (kelch like family member 36)
- KPTN (kaptin, actin binding protein)
- LAMB2 (laminin subunit beta 2)
- LHFPL2 (LHFPL tetraspan subfamily member 2)
- LMNB2 (lamin B2)
- LY6D (lymphocyte antigen 6 family member D)
- LYPD1 (LY6/PLAUR domain containing 1)
- MANBA (mannosidase beta)
- MAPK12 (mitogen-activated protein kinase 12)
- MB (myoglobin)
- MSRA (methionine sulfoxide reductase A)
- NAGPA (N-acetylglucosamine-1-phosphodiester alpha-N-acetylglucosaminidase)
- NDUFAF1 (NADH:ubiquinone oxidoreductase complex assembly factor 1)
- NHEJ1 (non-homologous end joining factor 1)
- NPY1R (neuropeptide Y receptor Y1)
- NUDT6 (nudix hydrolase 6)
- PANK4 (pantothenate kinase 4 (inactive))
- PCTP (phosphatidylcholine transfer protein)
- PCYOX1L (prenylcysteine oxidase 1 like)
- PHF11 (PHD finger protein 11)
- PLEKHB1 (pleckstrin homology domain containing B1)
- PMM1 (phosphomannomutase 1)
- PRICKLE3 (prickle planar cell polarity protein 3)
- PRKCD (protein kinase C delta)
- PROS1 (protein S)
- PROSER1 (proline and serine rich 1)
- PSKH1 (protein serine kinase H1)
- PTPN6 (protein tyrosine phosphatase non-receptor type 6)
- QTRT1 (queuine tRNA-ribosyltransferase catalytic subunit 1)
- REPS2 (RALBP1 associated Eps domain containing 2)
- RIBC2 (RIB43A domain with coiled-coils 2)
- RIGI (RNA sensor RIG-I)
- RNF31 (ring finger protein 31)
- SH3GL1 (SH3 domain containing GRB2 like 1, endophilin A2)
- SH3GLB2 (SH3 domain containing GRB2 like, endophilin B2)
- SHARPIN (SHANK associated RH domain interactor)
- SLC35H1 (solute carrier family 35 member H1)
- SLC37A1 (solute carrier family 37 member 1)
- SOX12 (SRY-box transcription factor 12)
- SPHK1 (sphingosine kinase 1)
- TAGLN (transgelin)
- TARBP1 (tRNA guanosine 2 -O-methyltransferase TARBP1)
- TARBP2 (TARBP2 subunit of RISC loading complex)
- TGFBRAP1 (transforming growth factor beta receptor associated protein 1)
- TM7SF3 (transmembrane 7 superfamily member 3)
- TPST2 (tyrosylprotein sulfotransferase 2)
- TRAF6 (TNF receptor associated factor 6)
- TRIM52 (tripartite motif containing 52)
- TRNAU1AP (tRNA selenocysteine 1 associated protein 1)
- TTC4 (tetratricopeptide repeat domain 4)
- TUBA3C (tubulin alpha 3c)
- TUBB6 (tubulin beta 6 class V)
- UBQLN4 (ubiquilin 4)
- URM1 (ubiquitin related modifier 1)
- USP5 (ubiquitin specific peptidase 5)
- VGF (VGF nerve growth factor inducible)
- WDCP (WD repeat and coiled coil containing)
- XAB2 (XPA binding protein 2)
- XRCC3 (X-ray repair cross complementing 3)
- YEATS2 (YEATS domain containing 2)
- YIPF1 (Yip1 domain family member 1)
- YJU2 (YJU2 splicing factor homolog)
- ZC3H12A (zinc finger CCCH-type containing 12A)
- ZNF576 (zinc finger protein 576)
- ZNF586 (zinc finger protein 586)
- ZNF665 (zinc finger protein 665)
- ZSCAN5A (zinc finger and SCAN domain containing 5A)
